Organism: Homo sapiens
Source: Harmonizome dataset Tahoe Therapeutics Tahoe 100M Perturbation Atlas
Set type: drug perturbation
Association: gene-drug perturbation associations by differential expression of gene following drug perturbation
Measurement: gene expression by RNA-seq

Increased expression (100):
SNAP25, MCL1, SMOC1, NR3C1, DOCK5, COL22A1, NBEA, RPL37A, PDE10A, GPC6, MYH9, FNDC3A, SMYD3, STC1, PSME4, SLC38A2, HIVEP2, DGKD, PNN, APLP2, CPE, SIK2, ZFHX3, EFNA5, ZSWIM6,
TTC19, NAV2, PITPNC1, RORA, CALCA, SCFD1, SDK1, DIP2C, P4HB, CEMIP, SETX, ASPH, PELI2, NRG1, POTEF, GAREM1, TMEM255B, LINGO2, RPS12, RUNX1T1, AKAP13, RPS6, PHF14, RNPS1, GSE1,
MSN, VEGFA, KIF26B, EIF3A, CTNNB1, SRRM2, PHLDA1, SFPQ, MPRIP, SIK3, BCLAF1, PAEP, MCTP1, GRB10, VPS13B, LCOR, NSUN6, ASCL1, AP1S3, MYCBP2, TOP1, HSPA9, RABGEF1, BACE2, RPS2,
INTS1, KMT2D, EIF5B, SRSF4, BIRC6, SCFD2, TANC2, INHBA, SVIL, INTS6, NEDD4L, LPP, ASAP1, TRA2B, ATF6, KTN1, FAM13A, PARD3, GRAMD1B, NANOS1, NR4A1, AUTS2, GNL3L, TACC2, VAV2

Decreased expression (100):
PTMA TENM1 PEG10 HSPA5 TOP2A CENPF ENO1 GAPDH RAD21 HSP90B1 MKI67 GPC5 IGFBP5 STAT1 HNRNPU NIPSNAP2 TMSB4X SNTG1 PGK1 CALM2 PJA2 H1-0 ARL6IP1 ROBO1 RIT2
CKAP5 KDM3A KCND2 FOXC1 SINHCAF PCDH9 NIPBL TUBB CDH12 HNRNPA2B1 PCSK1 ZNF292 SCG2 SLC25A36 NAMPT RPL4 SLC7A2 SASH1 UBB PRKDC GNAS FTL MAP1B TPR G2E3
SF3B2 HSP90AB1 HSPD1 ADGRL2 TKT PLOD2 KNL1 RPL6 SRP72 KIAA0825 NCOR1 AGBL4 AP3B1 MXI1 SGO2 HMGB1 NCKAP5 RTN4 FAM162A TPX2 PNRC1 TXNRD1 WDR45B CHCHD2 RPS5
PAICS NUCKS1 EIF4A1 CANX NFIA GAS2L3 PEX5L MARCHF6 RPL35A CCT4 DEK MBNL2 TMEM123 MIS18BP1 SSR2 HNRNPD TAX1BP1 PCCA NUSAP1 YWHAE HMGB2 RRBP1 S100A9 ANLN NSD3

Gene list: Cysteamine (hydrochloride)_SHP-77
Cysteamine (hydrochloride) perturbation in SHP-77 cell line (Tahoe Therapeutics)
